BRD-K41859756_-666_A375_6.0_h_10.0_um
Homo sapiens, Harmonizome dataset LINCS L1000 CMAP Signatures of Differentially Expressed Genes for Small Molecules

Set type: small molecule perturbation
Association: gene-small molecule associations by differential expression of gene following small molecule perturbation
Measurement: gene expression by L1000 assay

Increased expression (65):
1060P11.3, AARS1, ANK2, ARL1, ASNS, BAG3, CACYBP, CD14, CDK2AP2, CHORDC1, CREB3L2, DDIT3, DNAJB1, DNAJB6, DNAJB9, FICD, FKBP11, GARS1, GFPT1, GLRX, HERPUD1, HMGCS1, HMOX1, HSP90AB1, HSP90B1,
HSPA13, HSPA5, HSPA6, HSPA8, HSPB1, HSPE1, HSPH1, HYOU1, IL32, ISG20, MANF, ME1, MS4A6A, NANS, NUCB2, P4HA2, PCBD1, PCK2, PDIA3, PDIA4, PDIA6, PGGHG, PPIB, RAD9A, RGS10,
RGS2, S100A8, S100P, SDF2L1, SEC61B, SEL1L, SERP1, SLC33A1, SLC35B1, SRGN, TMED2, TP53, UGDH, WARS1, XBP1

Decreased expression (18):
- CEMIP2 (cell migration inducing hyaluronidase 2)
- CHRDL1 (chordin like 1)
- CTSW (cathepsin W)
- CYP1B1 (cytochrome P450 family 1 subfamily B member 1)
- DUSP6 (dual specificity phosphatase 6)
- ERBB3 (erb-b2 receptor tyrosine kinase 3)
- FZD7 (frizzled class receptor 7)
- GSTM3 (glutathione S-transferase mu 3)
- HES1 (hes family bHLH transcription factor 1)
- IRS1 (insulin receptor substrate 1)
- MET (MET proto-oncogene, receptor tyrosine kinase)
- PRSS23 (serine protease 23)
- PTPN12 (protein tyrosine phosphatase non-receptor type 12)
- SMAD3 (SMAD family member 3)
- ST14 (ST14 transmembrane serine protease matriptase)
- TNC (tenascin C)
- TNFRSF21 (TNF receptor superfamily member 21)
- WEE1 (WEE1 G2 checkpoint kinase)
